Gene list: CPC017 HT29 6H-hispidin-10.0
Species: Homo sapiens
Database: Enrichr library LINCS L1000 Chem Pert
Set type: genes differentially expressed after treatment with a drug or compound
Resource: https://clue.io/

Up-regulated or higher (10):
AIMP2 ALDOB AMZ2 ASB4 B3GALT1 CASP6 CRB1 FBXW4P1 GABRP TBC1D31

Down-regulated or lower (21):
AQP1, CD7, COPS7B, COPS8, DKFZP434A062, FAM234B, FERMT2, GNG5, HMOX1, HTR5A, HUNK, HUS1, ITPR1, JMJD7, KCNMA1, KLHL20, LSM14A, MPZL1, NRG1, WDR7, ZNF768
